Organism: Homo sapiens
Source: Enrichr library LINCS L1000 Chem Pert
Set type: genes differentially expressed after treatment with a drug or compound
Resource: https://clue.io/

Up-regulated or higher (13):
- PRPF18 (pre-mRNA processing factor 18)
- PLPBP (pyridoxal phosphate binding protein)
- COCH (cochlin)
- ZZEF1 (zinc finger ZZ-type and EF-hand domain containing 1)
- NRXN2 (neurexin 2)
- LDLRAP1 (low density lipoprotein receptor adaptor protein 1)
- GTF2H2B (general transcription factor IIH subunit 2B (pseudogene))
- CRELD2 (CRELD disulfide isomerase 2)
- ADCY2 (adenylate cyclase 2)
- PTMA (prothymosin alpha)
- EPS15 (epidermal growth factor receptor pathway substrate 15)
- HTR5A (5-hydroxytryptamine receptor 5A)
- CACNA1G (calcium voltage-gated channel subunit alpha1 G)

Down-regulated or lower (8):
- AKR1C1 (aldo-keto reductase family 1 member C1)
- BNIP3L (BCL2 interacting protein 3 like)
- CDK10 (cyclin dependent kinase 10)
- DNPH1 (2'-deoxynucleoside 5'-phosphate N-hydrolase 1)
- DPY19L2P2 (DPY19L2 pseudogene 2)
- ECEL1 (endothelin converting enzyme like 1)
- KNOP1 (lysine rich nucleolar protein 1)
- NMT1 (N-myristoyltransferase 1)

Gene list: CPC003 VCAP 6H-flurandrenolide-10.0
